Organism: Homo sapiens
Source: Harmonizome dataset LINCS L1000 CMAP Signatures of Differentially Expressed Genes for Small Molecules
Set type: small molecule perturbation
Association: gene-small molecule associations by differential expression of gene following small molecule perturbation
Measurement: gene expression by L1000 assay

Increased expression (28):
- HSP90B1 (heat shock protein 90 beta family member 1)
- 1060P11.3
- DEPP1 (DEPP autophagy regulator 1)
- SLC5A3 (solute carrier family 5 member 3)
- HSP90AA1 (heat shock protein 90 alpha family class A member 1)
- PRKX (protein kinase cAMP-dependent X-linked catalytic subunit)
- PDZK1 (PDZ domain containing 1)
- HSPA1A (heat shock protein family A (Hsp70) member 1A)
- BAG3 (BAG cochaperone 3)
- PGGHG (protein-glucosylgalactosylhydroxylysine glucosidase)
- F2RL1 (F2R like trypsin receptor 1)
- DNAJA1 (DnaJ heat shock protein family (Hsp40) member A1)
- NETO2 (neuropilin and tolloid like 2)
- RGS1 (regulator of G protein signaling 1)
- CBS (cystathionine beta-synthase)
- HSPD1 (heat shock protein family D (Hsp60) member 1)
- HSPA6 (heat shock protein family A (Hsp70) member 6)
- HSPH1 (heat shock protein family H (Hsp110) member 1)
- CACYBP (calcyclin binding protein)
- CDK5RAP3 (CDK5 regulatory subunit associated protein 3)
- TNFSF4 (TNF superfamily member 4)
- TSPAN13 (tetraspanin 13)
- HSPB1 (heat shock protein family B (small) member 1)
- LAPTM4B (lysosomal protein transmembrane 4 beta)
- H2BC8 (H2B clustered histone 8)
- DDIT4 (DNA damage inducible transcript 4)
- DNAJB1 (DnaJ heat shock protein family (Hsp40) member B1)
- HSPA8 (heat shock protein family A (Hsp70) member 8)

Decreased expression (52):
ID1, CDK14, EPS8, FAP, CCND2, HES1, REEP1, SERPINB2, TFAP2A, BASP1, IGHM, TRIB2, KLF4, APOD, CXCL12, NR4A2, SEMA3C, TIPARP, FGF13, POSTN, CTNNB1, TIMP1, DHRS2, PIN1, TPD52L2,
SERPINA1, HIRA, CA2, LTF, CYP1B1, CH25H, S100A7, FXYD3, S100A9, AREG, TF, FBN1, CST3, CASP2, HNRNPL, NT5E, ID3, H1-0, IER3, EREG, PLAGL1, SRSF6, FAS, SLC26A2, SPP1,
VCAN, ATP2A3

Gene set: BRD-K65182930_NVP-AUY922_SKBR3_3_h_0.04_um
